Organism: Homo sapiens
Source: Harmonizome dataset LINCS L1000 CMAP Chemical Perturbation Consensus Signatures
Set type: small molecule perturbation
Association: gene-small molecule associations by differential expression of gene following small molecule perturbation
Measurement: gene expression by L1000 assay

Increased expression (1):
RRP8

Gene set: MW-STK33-1B
